LJP005 A375 24H-WZ-3105-0.12
Homo sapiens, Enrichr library LINCS L1000 Chem Pert

Set type: genes differentially expressed after treatment with a drug or compound
Resource: https://clue.io/

Up-regulated or higher (80):
- ANXA1 (annexin A1)
- ANXA3 (annexin A3)
- ARG2 (arginase 2)
- ARHGAP29 (Rho GTPase activating protein 29)
- ATF3 (activating transcription factor 3)
- CD53 (CD53 molecule)
- CDK17 (cyclin dependent kinase 17)
- CDKN1A (cyclin dependent kinase inhibitor 1A)
- CEACAM7 (CEA cell adhesion molecule 7)
- CLDN3 (claudin 3)
- CXCL14 (C-X-C motif chemokine ligand 14)
- DHCR24 (24-dehydrocholesterol reductase)
- DHDDS (dehydrodolichyl diphosphate synthase subunit)
- DUSP7 (dual specificity phosphatase 7)
- EZR (ezrin)
- FERMT2 (FERM domain containing kindlin 2)
- G0S2 (G0/G1 switch 2)
- GADD45A (growth arrest and DNA damage inducible alpha)
- GADD45B (growth arrest and DNA damage inducible beta)
- GATAD2A (GATA zinc finger domain containing 2A)
- GJA1 (gap junction protein alpha 1)
- GLS (glutaminase)
- GPR88 (G protein-coupled receptor 88)
- H1-2 (H1.2 linker histone, cluster member)
- H2AC6 (H2A clustered histone 6)
- H2AC8 (H2A clustered histone 8)
- H2BC12 (H2B clustered histone 12)
- H2BC12L (H2B clustered histone 12 like)
- H2BC4 (H2B clustered histone 4)
- H2BC5 (H2B clustered histone 5)
- H2BC6 (H2B clustered histone 6)
- H2BC7 (H2B clustered histone 7)
- H2BC8 (H2B clustered histone 8)
- H2BC9 (H2B clustered histone 9)
- H3C10 (H3 clustered histone 10)
- HBB (hemoglobin subunit beta)
- HMOX1 (heme oxygenase 1)
- ID2 (inhibitor of DNA binding 2)
- IER5 (immediate early response 5)
- IFI27 (interferon alpha inducible protein 27)
- IGFBP3 (insulin like growth factor binding protein 3)
- IL33R (interleukin 33 receptor)
- KLF10 (KLF transcription factor 10)
- KRT14 (keratin 14)
- KRT16 (keratin 16)
- KRT5 (keratin 5)
- LAMC2 (laminin subunit gamma 2)
- LAPTM5 (lysosomal protein transmembrane 5)
- LCP1 (lymphocyte cytosolic protein 1)
- MALL (mal, T cell differentiation protein like)
- MICAL2 (microtubule associated monooxygenase, calponin and LIM domain containing 2)
- MMP1 (matrix metallopeptidase 1)
- MT1E (metallothionein 1E)
- MT1X (metallothionein 1X)
- NRIP3 (nuclear receptor interacting protein 3)
- PDE8B (phosphodiesterase 8B)
- PI3 (peptidase inhibitor 3)
- PKP1 (plakophilin 1)
- PLEKHB2 (pleckstrin homology domain containing B2)
- PRKCB (protein kinase C beta)
- PTGDS (prostaglandin D2 synthase)
- RAB11FIP1 (RAB11 family interacting protein 1)
- RBM38 (RNA binding motif protein 38)
- RGS2 (regulator of G protein signaling 2)
- RNF11 (ring finger protein 11)
- RUNX3 (RUNX family transcription factor 3)
- S100A2 (S100 calcium binding protein A2)
- S100A7 (S100 calcium binding protein A7)
- SCGB2A2 (secretoglobin family 2A member 2)
- SCUBE2 (signal peptide, CUB domain and EGF like domain containing 2)
- SESN1 (sestrin 1)
- SFN (stratifin)
- SLPI (secretory leukocyte peptidase inhibitor)
- STOM (stomatin)
- TMEM158 (transmembrane protein 158)
- TMEM45A (transmembrane protein 45A)
- TSC22D3 (TSC22 domain family member 3)
- TUFT1 (tuftelin 1)
- VTCN1 (V-set domain containing T cell activation inhibitor 1)
- WIF1 (Wnt inhibitory factor 1)

Down-regulated or lower (99):
TCN1 COL6A3 NPIPA1 MET GOLGA8A EPHA3 MID1IP1 NOTCH2 NEBL NNT ALDH3A1 DHRS3 IGFBP2 SEL1L3 PCSK1 CPD PCYOX1L NRP1 TIMP3 DNPH1 ERBB3 VCAN NIPSNAP1 PRDX2 ETFB
F5 MTSS1 POLD4 SERPINE2 POSTN ABCC3 TNS3 BEX3 AHR GPX2 PRAF2 PPA2 MAP7 QPCT PLCB1 CREB1 SULT1C2 AGT PLPP1 MANSC1 ROBO1 PFKM TRIB2 RAB13 COXFA4L2
ADAM28 C1RL ZKSCAN1 FZD7 SLC25A6 NRCAM PIGP SULF1 DDX17 KCNJ15 ALDH1A1 PAN2 MEIS1 LRBA MAF KYNU GALE ABCA1 SVIL MATN2 DACT1 HLA-DPA1 S100P MGP GOLGA8B
WFDC2 SPINK1 RNF128 SATB1 SLC38A10 TNC DHFR SCG5 LXN TRIM2 TOX3 HDAC6 ITPR2 GPER1 BPIFA1 HLA-DMA GATM NIT1 SLC37A4 BACE2 SLC25A11 MSRB2 PDZRN3 ALOX5
